CRCGN015_MCF10A.WT.HP_24H:A05
Homo sapiens, Harmonizome dataset Carcinogenome Chemical Perturbation Carcinogenicity Signatures

DMSO perturbation at 24 h in MCF10A.WT.HP (Carcinogenome)

Set type: small molecule perturbation
Association: gene-small molecule perturbation associations by differential expression of gene following small molecule perturbation
Measurement: gene expression by L1000 assay

Increased expression (14):
- SUV39H1 (SUV39H1 histone lysine methyltransferase)
- CCL2 (C-C motif chemokine ligand 2)
- RPL39L (ribosomal protein L39 like)
- TIMP2 (TIMP metallopeptidase inhibitor 2)
- AKT1 (AKT serine/threonine kinase 1)
- LGMN (legumain)
- BAD (BCL2 associated agonist of cell death)
- GRN (granulin precursor)
- SPAG4 (sperm associated antigen 4)
- GATA3 (GATA binding protein 3)
- TXLNA (taxilin alpha)
- MAMLD1 (mastermind like domain containing 1)
- PMAIP1 (phorbol-12-myristate-13-acetate-induced protein 1)
- PRR7 (proline rich 7, synaptic)

Decreased expression (13):
MAPK13, PCNA, PUF60, THAP11, ARID4B, RGS2, DIPK1A, KDM3A, CLPX, RXYLT1, CBR3, HACD1, ILK
